# Rat femur 7 weeks vs 27 weeks GDS509 aging:258

Organism: Rattus norvegicus
Source: Enrichr library Aging Perturbations from GEO
Set type: genes differentially expressed between older and younger samples
Resource: http://www.ncbi.nlm.nih.gov/geo/

Up-regulated or higher (300):
Tmed2 Hnrnpu Hsp90aa1 Flnc Rpl37 mt-Co3 Rpl13a Col5a1 Rabac1 Cd81 Nes Psmd11 Ndufv3 Cryab Ndufa8 Papss1 Chrna1 Rps21 Col1a2 Nfix Actb Mif Rab10 Rpl32l3 Rpl19
Bhlhe41 Crabp2 Bud31 Cnn3 Tgfb1 Ninj1 Fhip2a Tagln Ercc1 Actg2 Rps16 Lrrc59 Nol3 Ccl2 mt-Co1 LOC687048 Hspb1 Ube2j2 Plin2 Ssr4 Rpl10a Rpl41 Gapdh Ahnak Rpl27a
Myf6 Csrp2 Rplp0 Map1lc3a Slc25a51 Rps15a Gas6 Rps18 Kank2 Col12a1 Dclk1 Dbn1 Npepps S100a10 Gaa Morf4l2 Uba52 Alpl Rpl36 Capn6 Mt2 Crispld2 Tmem214 Gda Aprt
Rrad Dynll1 Calm1 Nrbp1 G6pd Dnm3 Ptgfrn Csrp1 Tuba1c Camk2b Ywhah Arf4 mt-Nd4 Myog Ubc Tuba4a Rps19 Nucb1 mt-Atp6 Ctsb Vat1 Sec61a1 Stmp1 Chrnd Rpl35
Fn1 Rpl31 Rpl12l2 Scd Myadm Fau Thbs4 Dlgap4 Basp1 Plec Cyb5a Lgals3 Aebp1 Dynlrb1 Mcrip1 Ddx3x Loxl1 Col15a1 Gpx7 Rps2 Cap2 Arpc1b Psmb5 Rpl29 Copz1
LOC100363434 Bgn Eno1 Klk1 Tuba1a Anxa2 Plod1 Tnnt3 Capn2 Lox Klf6 Sod2 Nek7 Ybx3 Litaf Sec61b Rps8 Ftl1 mt-Cytb Gpc1 Rab11fip3 Gnas Rpl22 Rps11 Tubb5
Rps29 Sult5a1 Rcn3 Timp2 Ibsp Pdlim4 Col3a1 Serpinh1 Pomp Thy1 Ankrd1 Actc1 Rpl28 Rpsa Rpl10 Tprg1l Myl6 Uaca Itgb1 Rpl30 Myh3 Igf1 Aspn Calu Ptn
Acan Capns1 Rpl18a Ubb Ap4s1 Acta2 C1qtnf6 Serpine1 Lmna Pabpc4 Xpnpep1 mt-Nd1 Lamp1 Fcgr2al1 Fabp5 Eif4e2 Tuba1b Mmp2 Psma7 Tmsb10 Rps26 Sqstm1 Psmd2 Ybx1 LOC100362543
Eif4ebp1 Eef1g Tnnt2 Cdc42 Mt1a Igfbp6 Gadd45a Psmb4 Plod3 Lbp Bsg Rhob Tnn Nedd4 Nme2 Prkar1a Anapc5 Canx Lyz2 Clu Anxa5 Grb10 Postn C1s Use1
Rps5 Copz2 Tomm6 Itga7 Anxa1 Tspo Pkm Plat Rplp2 Fmod Ppia Ctss Skic2 Klhl41 Dcn Vim Trim54 mt-Co2 Hdlbp Ctsl Ssr3 Tubb2b LOC100361259 Myl6b Csrp3
Fstl1 Hsp90ab1 Rps6 Lgals1 Itga1 Cavin3 Vcan Ubxn1 Rps12 Runx1 Pea15 Col1a1 Spon1 Vcp Rpl23a-ps20 Rps24l7 C1r Eif3b Ptp4a1 Fth1 Timp1 Plpp1 Psmc3 S100a4 Nupr1
Aldh2 Mycbp2 Cd59b Papss2 Mmp14 Ppib Des Tnc Rpl27 Apoe Hnrnpa3 Ywhaz Oaz1 Tnfrsf1a Rnase4 Scn1b Myl4 Snrpel1 Myl9 Pmepa1 Elob Mgst2 Myl12a Rab11fip5 Pdlim1

Down-regulated or lower (298):
Acaa2, Acadl, Acadm, Acp5, Acta1, Actn2, Ak1, Akr1a1, Alas2, Aldoa, Alox15, Ampd1, Arf1, Arsb, Asph, Atp1a1, Atp1a2, Atp2a1, Atp2a2, Atp5f1a, Atp5f1b, Atp5f1c, Atp5f1d, Atp5f1e, Atp5mc1,
Atp5mc2, Atp5pb, Atp5pd, Atp5pf, Atp5po, Atp6ap1, Atp6v0c, Atp6v1a, Atp6v1b2, Atp6v1c1, Atp6v1d, Atp6v1f, B2m, Bglap, Btg1, C1qb, C4b, Ca3, Cacna2d1, Cacng1, Calm2, Calr, Capza2, Casq1, Cbfb,
Ccng1, Ccnl1, Cd4, Cfd, Ckb, Ckm, Ckmt2, Cnbp, Col10a1, Col2a1, Cox4i1, Cox5a, Cox5b, Cox6a2, Cox7a2, Cox7a2l, Cox8b, Coxfa4, Cpe, Crp, Cst3, Cstb, Ctsk, Cxcl14, Cyba,
Cyc1, Cycs, Dab2, Dapk2, Dcaf6, Decr1, Dhrs7c, Dlat, Dlst, Dusp6, Dync1h1, Echs1, Eef1a1, Eif4g2, Eno3, F2r, Fabp3, Fabp6, Fat1, Fcgrt, Fgfr1, Fh, Flot1, Fmc1, Fxyd1,
Gal, Gng5, Gns, Got1, Gpx1, Gpx3, Gpx4, Grn, Gstm2, Gstm7, Gsto1, Gusb, H19, Hadha, Hadhb, HBA1, Hbb-b1, Hibadh, Hnrnpa2b1, Hnrnpf, Hp, Hspa8, Hspb6, Hspd1,
Id2, Idh2, Idh3g, Itm2b, Itpr3, Lbh, Lcn2, Lcp2, Ldb3, Ldhb, Lgals3bp, Hbbl1, Kiaa0040, LOC100361879, LOC100362049, LOC100362110, LOC100364212, Rpl19l4, LOC100366233, Lypd8l1, LOC257642, Hba-a3, RT1-T24-4, LOC361942, LOC499182,
LOC499355, LOC501503, LOC683399, Cox6b1, Lpl, Mcpt8l3, Mdh1, Mdh2, Metrnl, Mgp, Mmp13, Mmp16, Mmp9, Mpc1, mt-Nd5, Mt3, Mybpc1, Mybpc2, Mybph, Myh1, Myh2, Myh6, Myh7, Myl1, Myl11,
Myl12b, Myl2, Myl3, Naca, Ndufa3, Ndufa5, Ndufb3, Ndufb8, Ndufb9, Ndufc1, Ndufc2, Ndufs5, Ndufs7, Ndufv2, Nfkbia, Nnt, Nphp1, Ca2, Nudt4, Nxf1, Paics, Pdlim3, Pex14, Pfkm, Pgam2,
Pgk1, Pgm1, Pim3, Pkia, Ppp1cc, Ppp2r5a, Ppt1, Np4, Psap, Psme1, Ptgis, Pth1r, Ptma, Ptov1, Ptp4a2, Pvalb, Pygm, Rab5b, Raf1, Ratnp-3b, Rpl8l1, Hmgb2l2, RGD1562378, RGD1562409, Rpl11,
Rpl17-ps1, Rpl18, Rpl24, Rpl26, Rpl39, Rpl3l, Rpl5, Rpl7a, Rpl8, Rpl9, Rps10, Rps14, Rps15, Rps7, Rsad2, RT1-A2, RT1-CE12, RT1-CE16, RT1-Cl, Rt1-ec2, RT1-A, S100a8, S100a9, Sdc1, Sdcbp,
Sdha, Selenop, Serinc1, Serpine2, Serping1, Slc25a11, Slc25a3, Slc25a4, Slc25a5, Slc37a4, Slc40a1, Slc4a2, Slc6a8, Slfn2, Smpx, Sparc, Spint2, Spp1, Srsf11, Srsf5, Stard3, Stk10, Suclg1, Tcap, Tecr,
Tfrc, Tmsb4x, Tnnc2, Tnni1, Tnni2, Tns3, Tom1l2, Tp53, Tpi1, Tpm1, Tpt1, Tspan3, Txn2, Txnip, Ugt1a8, Uqcr11, Uqcrc2, Uqcrfs1, Vdac1, Wdfy3, Xylt2, Ywhab, Zfand6, Zfp36l1

Study: GDS509
